Gene set: FAAH
Species: Homo sapiens
Database: Harmonizome dataset CM4AI KOLF21J CRISPRi Gene Perturbation Atlas
Description: fatty acid amide hydrolase. This gene encodes a protein that is responsible for the hydrolysis of a number of primary and secondary fatty acid amides, including the neuromodulatory compounds anandamide and oleamide. [provided by RefSeq, Jul 2008] (NCBI Entrez Gene Database, 2166)
Set type: gene perturbation
Association: gene-gene perturbation associations by differential expression of gene A following perturbation of gene B
Measurement: gene expression by RNA-seq

Increased expression (233):
ITK, LRRC8B, NPPC, SERPINA11, OR8A1, HCRTR1, MAGEA4, CD160, UGT1A8, PCDHB4, MYRF, PGBDF, FAM180B, TSHB, STAR, TLE6, MAP1LC3C, PCDHA3, ACTL10, PVRIG, GRXCR1, KLF17, MEP1A, COX4I2, HMGCLL1,
PEAR1, OR2AG1, RGPD3, RLN1, APOBR, F2, S100A1, CRYGN, B3GNT8, ATOH8, CAPS, GALR3, ITIH6, UBA7, B3GALT2, LMO1, AIFM3, KCNJ1, ASB10, SLC30A2, SLC30A4, GABRA6, SNTB2, SLC39A4, SUSD2,
GUCY2F, RTP1, CLEC3A, SPMIP7, SMIM38, TMEM275, PTH1R, OTOF, FAM13C, GPR35, TMIGD1, RSPH4A, PAPOLB, ASB9, XKR3, GASK1B, PLAAT2, ADAMTSL4-AS2, SPMIP3, CIMAP1D, NPIPA6, CCDC194, INSYN1, CLEC20A, H4C13,
CFAP206, SPDYE9, DUSP29, GPR37L1, C15orf62, CCR4, SLC9A4, ZAN, RNF113B, SH3TC2, GDF10, ZIC4, TMCO2, CD79A, OR51B5, MAG, S100G, BARX2, HTR3E, PRDM7, MLANA, CNTN6, DYNAP, LTB, ASIC4,
LRRC73, PABPC1L2B, IL1RN, ALG10B, THPO, TBC1D26, KLF2, CALHM1, SULT2A1, IL36R, PSKH2, POU2AF1, LMOD2, OR52K1, IL11, C11orf96, NLRC3, C2CD4B, SLFN12L, BOLL, KPNA7, OR9Q1, PCDHGB2, EBF3, ZNF703,
OR56A3, TEX19, GRIN3B, CFAP47, ERVV-2, POU4F3, GPR149, SERPINB5, PPP1R27, ZPBP, BTG4, GOLGA8R, LRRC24, ORM2, HMGB4, CFAP61, MORN5, SPHKAP, OTOP2, GPR61, PGR, BCL2L15, PSG9, LYPD5, PCDHGB7,
PLA2G10, NEUROD2, LRRC74A, LAMP3, NLRP6, ASAH2, VWC2L, ZBED6, LPO, TNMD, TSKS, FRMPD1, CCDC166, ASCL2, GABRG1, INSL5, KCNJ15, NUTM2A, CCDC87, RNASE6, PODN, GRM6, CMPK2, ACAN, POTEF,
DEFB134, PRAP1, ANXA2R, R3HDML, FGF16, AMPD1, CYP2C19, LRCH1, GABRR3, SERPINB4, MACROH2A2, FAIM2, LINS1, C3orf70, AHDC1, SERPIND1, CALML4, MAP3K12, KLK10, YES1, UBE2I, SP2, TCOF1, C10orf90, GRINA,
SPDYE12, ADAM12, CYTL1, TNFSF4, ACSL5, MTMR11, SHOX, NBPF3, SULT1A3, IKBIP, ZNF843, WFDC6, INTS4, ENSA, SOX7, TUSC1, RUBCNL, RESF1, CDH2, LRP3, WDR24, PLCL2, PPP1R14A, ERV3-1, TMC5,
IDH3G, ENTPD4, CNOT6, KCNK1, MLYCD, SPTSSB, RABEP1, PNPLA7

Decreased expression (111):
SCGB3A2, CFAP53, AGT, CORIN, EFEMP2, MEIOB, DNAH1, CSDE1, HTR4, FPGT, DDTL, FCN3, BMX, TNFSF9, HBEGF, PDYN, CYB561D1, ERN1, CD2BP2, SFTPD, PCDHB13, ZNF324, CPB2, ZBTB16, PLK5,
SPINK14, GNRHR, MBOAT4, BAHCC1, KASH5, P2RY12, ZGLP1, NME8, CTXN2, LRRC19, SMIM41, PLAC1, C2orf72, ZFP92, CATSPERT, RASD2, CDK20, WNT4, FOXN4, PTH2R, IQCN, SLC26A5, POLRMT, NUFIP1, ETNK2,
RHOQ, PLCG1, NUP43, ZYG11A, ISY1, PPP6C, MED4, PCDHB14, CDC42BPB, CDC42BPG, NIBAN2, FSCN3, LDHAL6A, PTGER3, IGSF23, SCML1, CC2D2B, TIGD2, CCDC157, RGS7BP, PLD3, MTRF1, RAB9B, ZNF641, SYCE1L,
MRPL36, UBE2L3, KHDRBS3, EIF3G, CSAD, EXOSC6, KCTD14, RTN4, CYREN, ERRFI1, DUS2, FIP1L1, HEMK2, CUBN, PDIA3, CSNK2B, PPIL1, EPB41L2, CCDC167, SOCS5, S100A13, STXBP5L, ATP6V1E1, TCF24, KDM4D,
PNCK, CASP10, TMEM150A, FAAH, KLHDC3, NADK2, PCGF6, TRPM7, PCDHB2, KCNK10, HELB
